Set: hydroxyachillin-4213
Species: Homo sapiens
Database: Harmonizome dataset CMAP Signatures of Differentially Expressed Genes for Small Molecules
Set type: small molecule perturbation
Association: gene-small molecule associations by differential expression of gene following small molecule perturbation
Measurement: gene expression by microarray

Increased expression (98):
HIC2, LRRFIP1, KIF21B, SGSM2, ULK4, SUGP1, FLT1, C4BPA, CLSTN3, MMP16, CDK13, PKNOX2, DKK3, LY6G6C, PTPRJ, DAPK2, FAM135A, SBNO1, BIN1, ATP1A3, DOK4, CCL2, CREBZF, PVT1, SEZ6L,
GNG7, ACOT11, ADGRG1, VN1R1, CTNNA3, CLCN7, ADAM28, SCARB1, ACSL5, UPK1B, MKRN3, NOL12, XCR1, SMG6, SNCA, GSDMB, NR2F6, NAB1, SAA3P, MAPK8IP1, IL2RG, CST4, BST1, ANKRD7, PTPRR,
OVOL2, ATF7IP, FRMD4B, TTYH1, CLBA1, EFNB3, MLLT3, CMAHP, HNRNPU, CNOT3, RAB33A, PDLIM5, IKZF1, SSX5, DNAJB12, SLC7A8, KLF12, FBXW4P1, LRP1, JHY, MTRF1L, ACSBG1, IFITM1, SATB2, DLX2,
GPR45, TAOK1, STON1, PBRM1, IQCK, ANGPT4, C8orf44, CEL, UGT2B15, ATP2C2, TNS1, PFKFB2, OSBPL10, HOMER3, DLX5, PTPRH, SERPINB3, ITGA4, HDAC11, SHMT1, APC, LEPR, CHRNA10

Decreased expression (99):
ACTG2, ADCY6, AGBL3, AKR1C4, ANKFY1, ANKRD2, BTF3P11, CAMKMT, CAPN5, CDK9, CDKL3, CINP, CLDN1, CLEC16A, CNR2, CORO1A, CTDP1, DNAH17, DUSP9, ERCC4, FAM110B, FLJ21369, FRS3, GALK1, GMPR,
GNA14, GRM4, GSTA3, GSTCD, H2AC15, H2BC15, IFIT3, IFT140, IL12RB1, IL17RB, IL6, ITK, KANSL3, KCNF1, KDM8, KIAA0319L, KPNA5, LIME1, LMTK1, LOC100287590, LOC157562, LTC4S, MAGEA6, MOCS3, MPI,
MRPL41, MXRA8, NBEAL2, NOL10, NR1H3, NSUN6, NTSR1, OR1G1, OTOF, PACSIN3, PBOV1, PLAG1, PLBD1, PLEKHG6, POMT2, PPP1R2C, PROX1, PRR7, RAPGEFL1, RAPSN, RBM12B-AS1, RGS17, RIMBP2, RIPK1, RNPEPL1,
RPP25, RWDD2A, S1PR1, SCG2, SLC9A3, SPATA1, SPSB1, ST8SIA5, SULT1B1, TBC1D8B, TIMP4, TM7SF2, TMC5, TMEM53, TMPRSS4, TPRA1, TTLL1, VASH1, XAB2, XRCC3, ZCWPW1, ZNF225, ZNF816, ZSCAN2
